CPC003 HA1E 24H-sb 334867-10.0
Homo sapiens, Enrichr library LINCS L1000 Chem Pert

Set type: genes differentially expressed after treatment with a drug or compound
Resource: https://clue.io/

Up-regulated or higher (47):
- ADCY9 (adenylate cyclase 9)
- DNASE1L2 (deoxyribonuclease 1 like 2)
- WDR7 (WD repeat domain 7)
- ACO2 (aconitase 2)
- HMOX1 (heme oxygenase 1)
- PCNA (proliferating cell nuclear antigen)
- ZNF783 (zinc finger protein 783)
- DCTN4 (dynactin subunit 4)
- ZP2 (zona pellucida glycoprotein 2)
- ZNF10 (zinc finger protein 10)
- PPIA (peptidylprolyl isomerase A)
- CYP2E1 (cytochrome P450 family 2 subfamily E member 1)
- ITGA8 (integrin subunit alpha 8)
- AK2 (adenylate kinase 2)
- HAX1 (HCLS1 associated protein X-1)
- FASTKD5 (FASTK mitochondrial RNA regulator 5)
- PKLR (pyruvate kinase L/R)
- ZNHIT2 (zinc finger HIT-type containing 2)
- CCDC30 (coiled-coil domain containing 30)
- ALDH9A1 (aldehyde dehydrogenase 9 family member A1)
- CLEC1B (C-type lectin domain family 1 member B)
- CUL9 (cullin 9)
- ALDH4A1 (aldehyde dehydrogenase 4 family member A1)
- ZNHIT6 (zinc finger HIT-type containing 6)
- BRD3OS (BRD3 opposite strand)
- ZRSR2 (zinc finger CCCH-type, RNA binding motif and serine/arginine rich 2)
- ZNRF4 (zinc and ring finger 4)
- HUNK (hormonally up-regulated Neu-associated kinase)
- ATP2B3 (ATPase plasma membrane Ca2+ transporting 3)
- ALDOA (aldolase, fructose-bisphosphate A)
- NPDC1 (neural proliferation, differentiation and control 1)
- PDE4DIP (phosphodiesterase 4D interacting protein)
- ZNHIT3 (zinc finger HIT-type containing 3)
- KCNQ1 (potassium voltage-gated channel subfamily Q member 1)
- ARHGAP33 (Rho GTPase activating protein 33)
- ATP8B2 (ATPase phospholipid transporting 8B2)
- HBB (hemoglobin subunit beta)
- ALMS1 (ALMS1 centrosome and basal body associated protein)
- OGT (O-linked N-acetylglucosamine (GlcNAc) transferase)
- DYNC1LI2 (dynein cytoplasmic 1 light intermediate chain 2)
- ANK1 (ankyrin 1)
- MARS1 (methionyl-tRNA synthetase 1)
- HUS1 (HUS1 checkpoint clamp component)
- ABCC8 (ATP binding cassette subfamily C member 8)
- IVD (isovaleryl-CoA dehydrogenase)
- PPP3R1 (protein phosphatase 3 regulatory subunit B, alpha)
- ARSD (arylsulfatase D)

Down-regulated or lower (55):
ABHD5 AGO2 AKR1C1 AMDHD2 AQP1 ATG3 ATP2C1 ATP6V0C BCAT1 BLNK BLOC1S1 CACNB1 CARD10 CCDC33 CCL5 CENPM CEP164 CEP85 CPS1 EHMT1 EPRS1 ERC2 FAM222B GDI2 HAVCR1
HCN2 HESX1 NET1 PLP1 PLS3 PLXDC1 PLXNA1 PODXL POLB POLR3F PPP1R17 PRKAR1A PRKAR1B PSMD9 RHPN1-AS1 SIKE1 SLC22A1 SLC30A10 SLC38A6 SLC38A7 SLC3A2 SOX11 SPINK2 SPPL2B SRC
SRGN SRPK3 SSTR3 TARBP1 TNFRSF25
